HNF4A KO MOUSE GSE11759 CREEDSID GENE 2360 UP
Mus musculus (genes given as human orthologs), ChEA3 benchmark signatures

Content: genes that go up after a single transcription factor is knocked out, knocked down or overexpressed (GEO study)

Genes (215):
CLCA2, ST3GAL5, NXPE4, HINT3, GSTA4, LYPD6B, PIEZO1, GALNTL6, SDCBP2, CADM4, CERS3, UTY, PGAP1, ERMP1, ITPR3, E2F2, B3GALT5, CTSE, PLA2G5, RANBP17, PRSS22, IER3, CDC6, DMKN, MFSD2A,
VPS37B, OLR1, QPCT, MUC4, RNF39, MPZL3, PRSS8, SLC26A1, B4GALT6, CARHSP1, ALDH1A3, PDZK1IP1, TFF2, FGF12, ALDH3B2, CCNJL, PLCD3, DGAT2, FFAR4, SLC15A2, RRM2, CMTM8, MMP13, PKHD1, S100A11,
GRHL3, KRT18, ANXA8, SLC6A9, EYA2, IFI44, ADAMTS15, TRPV6, HBEGF, ME1, MID1IP1, KRT80, TRIM29, ADGRG2, MYL7, DUSP9, LIPG, ADAM18, RNF208, RIPK3, REG3G, S100A16, LRRC26, IL1RN, MAPK11,
WFDC2, ADORA2B, GNA14, MBOAT1, PKIB, NOTCH3, TTC39A, SLC39A10, ANKRD22, SLC39A4, B3GNT3, PITX2, ABO, PAQR8, SLC25A35, TACSTD2, LY6G6E, STIL, IL18, ID1, HILPDA, ITGB8, LRRC8E, RAD51, BICDL1,
S100G, FXYD3, MARCKSL1, AMBP, TNK2, PHLDA1, SLC44A2, CLCA1, ANXA3, SAMD12, CAPG, PLA2G10, TNFRSF1B, TLCD3A, COTL1, TEX15, ARC, PREX1, SULT1C2, FGFBP1, SLC16A2, HSD17B14, SMIM3, GSAP, RARB,
LPCAT4, LPO, ARG1, CBS, KRT7, CAPN5, SPRR1A, BTC, EVPL, SYT8, CCDC122, USP18, RBM11, DDX3Y, AQP3, GPR39, NECTIN4, SQLE, CYSTM1, EPS8L1, HDAC1, LRG1, GPRC5A, PLLP, SYK,
CMAHP, BNIPL, CDC25B, AQP4, AP1S3, CBR3, HK2, BCAT2, HPCAL4, GSTM5, VSIG2, SYTL1, GABRP, EPN3, CD68, SLC37A2, S100A14, PHLDB2, PPM1J, PLAUR, SLC7A11, NIBAN2, NQO1, NUCB2, RHBG,
TMEM79, ENTREP1, BICDL2, MACC1, EPHA2, CCDC71L, PLA2G3, CLDN8, GCH1, MUC16, SPTSSB, PLK3, CAVIN3, CITED1, PLET1, EPHB3, SGO2, CLCA4, GRHL1, VLDLR, CWH43, SLC45A3, KDM5D, ALAS1, MYO5C,
WNK4, DUSP6, GIPC1, CLDN4, SRGAP3, SCNN1B, RBP1, AREG, ANKRD35, CDC42EP2, DCXR, ANXA1, IDO1, MFAP3L, TMED6
